Organism: Homo sapiens
Source: DSigDB
Evidence: expression signature from Connectivity Map microarrays

Up in HL60 cells (1):
- GCLM (glutamate-cysteine ligase modifier subunit)

Down in MCF7 cells (2):
- ALAS1 (5'-aminolevulinate synthase 1)
- TFRC (transferrin receptor)

Up in MCF7 cells (1):
- HMOX1 (heme oxygenase 1)

Down in PC3 cells (2):
TFRC ALAS1

Up in PC3 cells (1):
HMOX1

Compound: hydroquinine
